Organism: Homo sapiens
Source: CM4AI KOLF21J CRISPRi Gene Perturbation Atlas, Harmonizome

Up-regulated genes (269):
ABCG8, ACMSD, ACTG2, ACVRL1, ADAM7, ADAMTS15, ADGRE3, ADGRF5, AHI1, ALAS2, ALDH1A2, ALKAL1, APOB, ARFGAP2, ATRN, BAHCC1, BBS5, BHMT2, BMP5, BMX, BTBD19, BTN3A3, C11orf87, C22orf42, C2CD4B,
C6, C6orf58, C8orf74, C8orf82, C8orf90, C9orf152, CADM3, CALHM2, CAPNS1, CBLN1, CCDC38, CCDC70, CCDC82, CCER2, CCNB3, CD101, CD27, CD34, CD8B, CDC42BPA, CDH10, CDKN2D, CELF6, CFAP119, CFAP52,
CFH, CHADL, CHRDL2, CHRNA9, CHRNG, CIST1, CLEC19A, CLXN, CNR1, COX6A2, CROCC2, CRX, CRYBG1, CXorf58, CYB5D1, CYLC1, CYP26A1, CYP2F1, CYP3A43, DBH, DCLK3, DEFB108B, DHDH, DIO3, DLX2,
DNAI7, DNAJC24, DPEP2NB, DYM, EFCAB9, EFR3B, ELOVL3, ENTPD3, EPC1, EPHB3, ERICH5, ESCO1, EXOC3L1, FAM228A, FAM81B, FAM86B2, FCRLB, FETUB, FGF23, FKBP5, FOXP2, FRMD8, FRS3, FZD1, GABRR1,
GARIN1A, GARIN5B, GATA1, GATA6, GATAD2A, GCM2, GGT5, GHRHR, GIN1, GJA3, GMNC, GOLGA6L7, GOLGA8K, GPD1, GPR37L1, GRIN2C, H3-4, HBA2, HDIP1, HFE, HPX, HSPB6, IDI2, IGIP, IRF7,
IRX4, ISL2, ISLR2, JADE1, JARID2, KCNE1, KCNE2, KCNH1, KIF13A, KLRF1, LACTB2, LAP3, LAPTM5, LGALS2, LHX6, LIFR, LIMS3, LMO1, LMX1B, LNX1, LPA, LPCAT4, LRP6, LRRIQ4, LSS,
LYNX1, MAB21L1, MAPK8IP2, MB, MBNL3, MEIOSIN, MEPCE, MINDY1, MITD1, MLANA, MROH8, MYBPC1, MYH13, MYNN, NDUFA3, NGB, NKD2, NMUR1, NOTCH2NLB, NT5C1B, OAS3, OAZ3, OLIG2, OR10A4, PATE1,
PCDHA2, PDE5A, PIH1D2, PIK3R6, PLAAT2, PLCL1, PLEKHG7, POLD3, PP2D1, PPL, PPM1D, PRDM13, PRG4, PRICKLE4, PRR18, PRSS51, PSCA, PSG11, PTGES, PVRIG, RAB11FIP1, RAB42, RAD9B, RASA4B, RASGRP3,
RGS17, RGS8, RHCE, RHCG, RIF1, RNF123, RNF149, RNF222, RNF32, RRAGD, RSAD1, S100A2, SACK1A, SCN3A, SERINC4, SHF, SIX3, SLC10A4, SLC36A2, SLC46A2, SLC48A1, SLC51A, SMIM22, SMPD1, SP8,
SPATS1, SPEF1, SPI1, SPRY4, SST, STAB2, STARD6, STOML1, SULT1C3, SURF4, TAF9B, TBPL2, TCF21, TEX12, TEX19, TGOLN2, THTPA, TLR6, TMEFF1, TMEM132E, TNFAIP8L2-SCNM1, TNFSF13, TNNT3, TOMM20L, TOP1,
TP53I13, TP53TG5, TRADD, TRAPPC3L, TREX2, TXLNB, UGT1A8, UPK3A, UTS2, VPS45, WFDC13, WFDC6, WSB1, ZFC3H1, ZNF225, ZNF541, ZNF609, ZNF804A, ZNF83

Silenced gene: LPIN3
